# sirolimus-987

Organism: Homo sapiens
Source: Harmonizome dataset CMAP Signatures of Differentially Expressed Genes for Small Molecules
Set type: small molecule perturbation
Association: gene-small molecule associations by differential expression of gene following small molecule perturbation
Measurement: gene expression by microarray

Increased expression (100):
ABL2 ADRA1D AIPL1 AOAH APOL2 ARFGEF2 ATOSB ATP11A ATPAF2 ATXN3 BIN1 CASS4 CCDC85B CD6 CD82 CDC42BPA CDHR2 CNN1 COBLL1 COL1A1 COL9A3 CSHL1 CSRP3 CTDSPL CYP27A1
DBF4B DHX34 DLX5 EGR1 EIF4G2 EYA3 FABP6 FAM13C FZR1 H2AC13 HABP4 HEG1 HLA-F HRG HSD17B14 HTR7 IBSP IGKV3-20 JAG1 KATNB1 KCNS1 KLHL22 KLHL24 LDLRAD4 LIME1
LOC100129648 MAP2K7 MAPK10 MED15 MMP1 MTSS2 MVP NACA2 NALF1 NHLH2 PARP11 PCDHB17P PCNX1 PDGFB PIGC PLIN2 PPARA PPFIBP2 PRLR PRPF18 PRSS53 RGS10 RGS12 RIN2 RPL10
RPS6KA6 RSPH14 RUFY3 SAMD9 SCN1B SH3BP2 SLC25A16 SPATA1 SPON2 SUGP1 TAB1 TAOK1 TIGD6 TMPRSS4 TNS2 TPP1 TRIM10 TTLL5 TXNIP WIZ ZNF45 ZNF639 ZNF682 ZNF771 ZSCAN2

Decreased expression (100):
RBL1, CCNE1, PPP4R3B, ZNF473, PSKH1, FAM174C, TMEM183A, MAP4K3, SMG1, SURF2, ZNF492, WDR18, RP2, TIMM50, NIP7, SUPT3H, IFRD1, ZMAT5, BBS7, NR1H3, ETAA1, MDM4, IFNGR2, SKA1, POLR1B,
TMEM268, SHARPIN, FASTKD5, CCDC86, MAPK12, GNE, ASB6, RBM38, P2RY6, RASSF1, RNF25, SARS2, GNL2, LIG4, PDZRN3, KLHL2, ROBO1, TRMU, SCO2, CHKB, DDIT3, BICRA, ANP32A-IT1, RASA2, EGLN3,
MGAT1, ZNF408, GLCE, EFHD2, FOSL1, HPS5, ZNF721, SMPD2, UTP20, FAAP100, HHEX, POLH, EHD3, THOP1, HIRA, HEATR3, ZNF778, TPST1, STK25, PUS7L, AEN, RALA, PSMB10, ITPRID2, NOTCH1,
TRPC4AP, ARHGAP10, NRBF2, RGS19, TGDS, TPRA1, PTPRU, SLC17A5, SLC25A28, MNS1, HSD17B8, CHAC1, EOGT, ACTR8, HAUS6, CUL1, SPIDR, SUSD4, THOC1, IPPK, AKAP12, LYRM2, WDR76, HCFC2, EPS8L2
